Gene set: BRD-A20243730_Danazol_VCAP_6.0_h_10.0_um
Species: Homo sapiens
Database: Harmonizome dataset LINCS L1000 CMAP Signatures of Differentially Expressed Genes for Small Molecules
Set type: small molecule perturbation
Association: gene-small molecule associations by differential expression of gene following small molecule perturbation
Measurement: gene expression by L1000 assay

Increased expression (29):
- PLIN2 (perilipin 2)
- AREG (amphiregulin)
- TIPARP (TCDD inducible poly(ADP-ribose) polymerase)
- DDIT4 (DNA damage inducible transcript 4)
- SCGB2A2 (secretoglobin family 2A member 2)
- RHOBTB3 (Rho related BTB domain containing 3)
- PDK4 (pyruvate dehydrogenase kinase 4)
- GDPD5 (glycerophosphodiester phosphodiesterase domain containing 5)
- SPDEF (SAM pointed domain containing ETS transcription factor)
- MAPK6 (mitogen-activated protein kinase 6)
- MZB1 (marginal zone B and B1 cell specific protein)
- SYBU (syntabulin)
- SCGB1D2 (secretoglobin family 1D member 2)
- IL32 (interleukin 32)
- KLF9 (KLF transcription factor 9)
- CYP1A1 (cytochrome P450 family 1 subfamily A member 1)
- SERPINA3 (serpin family A member 3)
- CSK (C-terminal Src kinase)
- EDEM1 (ER degradation enhancing alpha-mannosidase like protein 1)
- ADA (adenosine deaminase)
- GLRX (glutaredoxin)
- CDKN1A (cyclin dependent kinase inhibitor 1A)
- NFKBIA (NFKB inhibitor alpha)
- JCHAIN (joining chain of multimeric IgA and IgM)
- DNM1L (dynamin 1L)
- 1060P11.3
- SERPINA5 (serpin family A member 5)
- DNAJB1 (DnaJ heat shock protein family (Hsp40) member B1)
- SCGB2A1 (secretoglobin family 2A member 1)

Decreased expression (35):
ADGRE5, AQP1, ARPC4, ATIC, B3GNT1, CCDC85B, CCND1, CCND2, CDH1, CDH2, CEBPA, CEMIP, CX3CR1, DDC, EPS8, ESD, FLNA, GRWD1, GTF3A, HEATR1, IGFBP3, KCTD12, MYC, OAS1, RRS1,
SEMA3C, SERPINE2, SLC4A4, SPARC, SRSF6, TLE1, TMEM97, TP53, TSPAN4, TSPAN8
